Set: LJP006 A549 24H-JW-7-24-1-10
Species: Homo sapiens
Database: Enrichr library LINCS L1000 Chem Pert
Set type: genes differentially expressed after treatment with a drug or compound
Resource: https://clue.io/

Up-regulated or higher (148):
- ABCC3 (ATP binding cassette subfamily C member 3)
- ACAT2 (acetyl-CoA acetyltransferase 2)
- ALDOC (aldolase, fructose-bisphosphate C)
- AMIGO2 (adhesion molecule with Ig like domain 2)
- ANXA3 (annexin A3)
- AREG (amphiregulin)
- ARHGEF7 (Rho guanine nucleotide exchange factor 7)
- ARMCX1 (armadillo repeat containing X-linked 1)
- ASAH1 (N-acylsphingosine amidohydrolase 1)
- ATF4 (activating transcription factor 4)
- ATP2B1 (ATPase plasma membrane Ca2+ transporting 1)
- ATP6AP1 (ATPase H+ transporting accessory protein 1)
- ATP9A (ATPase phospholipid transporting 9A)
- ATRX (ATRX chromatin remodeler)
- BCAS1 (brain enriched myelin associated protein 1)
- BEX1 (brain expressed X-linked 1)
- BHLHE40 (basic helix-loop-helix family member e40)
- BTG1 (BTG anti-proliferation factor 1)
- CAMLG (calcium modulating ligand)
- CCNG1 (cyclin G1)
- CCNG2 (cyclin G2)
- CD55 (CD55 molecule (Cromer blood group))
- CDKN1C (cyclin dependent kinase inhibitor 1C)
- CIRBP (cold inducible RNA binding protein)
- COL11A1 (collagen type XI alpha 1 chain)
- CPE (carboxypeptidase E)
- CTSA (cathepsin A)
- CTSK (cathepsin K)
- CUTA (cutA divalent cation tolerance homolog)
- CYFIP2 (cytoplasmic FMR1 interacting protein 2)
- CYP51A1 (cytochrome P450 family 51 subfamily A member 1)
- DCN (decorin)
- DDIT3 (DNA damage inducible transcript 3)
- DDX17 (DEAD-box helicase 17)
- DHCR24 (24-dehydrocholesterol reductase)
- DHCR7 (7-dehydrocholesterol reductase)
- DKK3 (dickkopf Wnt signaling pathway inhibitor 3)
- DNAJB2 (DnaJ heat shock protein family (Hsp40) member B2)
- DOCK9 (dedicator of cytokinesis 9)
- DUSP4 (dual specificity phosphatase 4)
- DUSP6 (dual specificity phosphatase 6)
- EBP (EBP cholestenol delta-isomerase)
- EGFR (epidermal growth factor receptor)
- ELOVL4 (ELOVL fatty acid elongase 4)
- ELOVL6 (ELOVL fatty acid elongase 6)
- EPAS1 (endothelial PAS domain protein 1)
- EPHA3 (EPH receptor A3)
- ERG28 (ergosterol biosynthesis 28 homolog)
- FADS1 (fatty acid desaturase 1)
- FAM13B (family with sequence similarity 13 member B)
- FAM50A (family with sequence similarity 50 member A)
- FASN (fatty acid synthase)
- FDFT1 (farnesyl-diphosphate farnesyltransferase 1)
- FDPS (farnesyl diphosphate synthase)
- FEZ1 (fasciculation and elongation protein zeta 1)
- FLRT2 (fibronectin leucine rich transmembrane protein 2)
- FOSB (FosB proto-oncogene, AP-1 transcription factor subunit)
- FTH1 (ferritin heavy chain 1)
- GPNMB (glycoprotein nmb)
- GRN (granulin precursor)
- GSE1 (Gse1 coiled-coil protein)
- H2AC6 (H2A clustered histone 6)
- HBP1 (HMG-box transcription factor 1)
- HEBP1 (heme binding protein 1)
- HMGCR (3-hydroxy-3-methylglutaryl-CoA reductase)
- HMGCS1 (3-hydroxy-3-methylglutaryl-CoA synthase 1)
- IDI1 (isopentenyl-diphosphate delta isomerase 1)
- IDS (iduronate 2-sulfatase)
- IGBP1 (immunoglobulin binding protein 1)
- INSIG1 (insulin induced gene 1)
- ITGA3 (integrin subunit alpha 3)
- ITGBL1 (integrin subunit beta like 1)
- KDM3A (lysine demethylase 3A)
- KLF5 (KLF transcription factor 5)
- KLF6 (KLF transcription factor 6)
- LAMA3 (laminin subunit alpha 3)
- LAMB3 (laminin subunit beta 3)
- LAMC2 (laminin subunit gamma 2)
- LDLR (low density lipoprotein receptor)
- LEPR (leptin receptor)
- LETMD1 (LETM1 domain containing 1)
- LPIN1 (lipin 1)
- LSS (lanosterol synthase)
- LXN (latexin)
- MAFF (MAF bZIP transcription factor F)
- MARCKS (myristoylated alanine rich protein kinase C substrate)
- MET (MET proto-oncogene, receptor tyrosine kinase)
- MGLL (monoglyceride lipase)
- MMD (monocyte to macrophage differentiation associated)
- MMP1 (matrix metallopeptidase 1)
- MNT (MAX network transcriptional repressor)
- MSMO1 (methylsterol monooxygenase 1)
- MTMR11 (myotubularin related protein 11)
- MXI1 (MAX interactor 1, dimerization protein)
- MYO1D (myosin ID)
- NMNAT2 (nicotinamide nucleotide adenylyltransferase 2)
- NPC1 (NPC intracellular cholesterol transporter 1)
- NPTX2 (neuronal pentraxin 2)
- NR4A2 (nuclear receptor subfamily 4 group A member 2)
- NSDHL (NAD(P) dependent 3-beta-hydroxysteroid dehydrogenase NSDHL)
- ORAI3 (ORAI calcium release-activated calcium modulator 3)
- PAPSS2 (3'-phosphoadenosine 5'-phosphosulfate synthase 2)
- PDGFC (platelet derived growth factor C)
- PGLS (6-phosphogluconolactonase)
- PNPLA3 (patatin like domain 3, 1-acylglycerol-3-phosphate O-acyltransferase)
- PNRC1 (proline rich nuclear receptor coactivator 1)
- PRKD1 (protein kinase D1)
- PTEN (phosphatase and tensin homolog)
- PTGIS (prostaglandin I2 synthase)
- PTP4A1 (protein tyrosine phosphatase 4A1)
- RBM34 (RNA binding motif protein 34)
- RHOQ (ras homolog family member Q)
- SC5D (sterol-C5-desaturase)
- SCD (stearoyl-CoA desaturase)
- SEMA3C (semaphorin 3C)
- SH3BGRL (SH3 domain binding glutamate rich protein like)
- SLC16A6 (solute carrier family 16 member 6)
- SLC2A3 (solute carrier family 2 member 3)
- SLC2A6 (solute carrier family 2 member 6)
- SLC6A15 (solute carrier family 6 member 15)
- SOX4 (SRY-box transcription factor 4)
- SPINK1 (serine peptidase inhibitor Kazal type 1)
- SQLE (squalene epoxidase)
- SST (somatostatin)
- STK10 (serine/threonine kinase 10)
- STX1A (syntaxin 1A)
- STXBP1 (syntaxin binding protein 1)
- SWAP70 (switching B cell complex subunit SWAP70)
- TFPI (tissue factor pathway inhibitor)
- TFPI2 (tissue factor pathway inhibitor 2)
- TIMP1 (TIMP metallopeptidase inhibitor 1)
- TIPARP (TCDD inducible poly(ADP-ribose) polymerase)
- TM4SF1 (transmembrane 4 L six family member 1)
- TMEM135 (transmembrane protein 135)
- TOM1L1 (target of myb1 like 1 membrane trafficking protein)
- TSC22D3 (TSC22 domain family member 3)
- TSPAN8 (tetraspanin 8)
- TTC3 (tetratricopeptide repeat domain 3)
- TXNIP (thioredoxin interacting protein)
- UGDH (UDP-glucose 6-dehydrogenase)
- VDAC1 (voltage dependent anion channel 1)
- VEGFA (vascular endothelial growth factor A)
- VNN1 (vanin 1)
- WDR45 (WD repeat domain 45)
- WFDC1 (WAP four-disulfide core domain 1)
- YPEL5 (yippee like 5)
- ZC2HC1A (zinc finger C2HC-type containing 1A)
- ZNF277 (zinc finger protein 277)

Down-regulated or lower (178):
RAD51, AQP3, PBK, KRT5, CSTA, BIRC5, BBOX1, POLE2, ECT2, S100A10, CHEK2, SKP2, MCM3, ESR1, CCNA2, CCND3, ABCD3, NCAPD3, SLPI, ORC6, RCAN1, MELK, KRT13, NDC1, ANP32E,
KIAA0485, KIF14, MYCBP, KIF4A, S100A7, DHFR, CXCL14, CENPA, PHGDH, MCAM, PRC1, KIF18B, PKP1, RFC3, TNFSF10, RFC5, TK1, CXCL10, DNAJC9, BRCA1, KPNA2, MYBL2, PRPF4, LMNB1, C5,
HJURP, NEK2, ID1, MCM4, SERPING1, LIG1, TPD52L1, RAD54B, S100A9, H2AX, CENPE, SMC2, HMMR, PCLAF, POLE3, DTL, BCHE, SLC16A1, MKI67, VRK1, TRIP13, LTF, CEP55, GRWD1, AURKB,
CDC6, BUB1, NCAPG, DNA2, SPC25, CDC25A, GGH, CDC20, MCM5, CDCA3, RFC2, AK1, LEF1, HBB, TOP2A, PLK4, COL3A1, MIS18A, HAT1, TMPO, DSCC1, TSPAN13, STMN1, PITX1, CENPN,
TUBB6, CDKN3, C3, ASF1B, EXO1, TUBG1, CCNF, GCLM, NDC80, HLA-DQB1, FANCI, RACGAP1, RRM1, TFDP1, S100A8, EMX2, CDC7, DLGAP5, OIP5, SHCBP1, RPA2, PRIM1, ATAD2, ZWINT, ASPM,
CDK1, GTSE1, SUV39H1, GINS3, PRAME, GINS2, FABP5, PGC, KIF20A, TPX2, EIF4EBP1, NUSAP1, LOXL1, NCAPH, EZH2, E2F8, FOXM1, ID3, ESPL1, KIF15, RNASEH2A, YKT6, CENPU, HLA-DQA1, ALDH3A1,
NUP107, AURKA, CDK2, CENPF, LMNB2, FEN1, LY6D, TACC3, TIMELESS, RAD51AP1, UBE2C, TTK, KIF11, GINS1, MCM10, RFC4, NEIL3, RRM2, MAD2L1, PTGDS, PI3, USP1, DONSON, CSRP2, CKS1B,
NCAPG2, APOBEC3B, POLA2
